Gene list: TOFA
Species: Homo sapiens
Database: Enrichr library Proteomics Drug Atlas 2023
Set type: proteins whose abundance changes after treatment with a compound
Resource: https://www.nature.com/articles/s41587-022-01539-0

Up-regulated or higher (146):
- ACBD6 (acyl-CoA binding domain containing 6)
- ACOX1 (acyl-CoA oxidase 1)
- ACSL3 (acyl-CoA synthetase long chain family member 3)
- ACSS2 (acyl-CoA synthetase short chain family member 2)
- ACVR2A (activin A receptor type 2A)
- ADIPOR1 (adiponectin receptor 1)
- AFG1L (AFG1 like ATPase)
- AGPAT4 (1-acylglycerol-3-phosphate O-acyltransferase 4)
- AKAP12 (A-kinase anchoring protein 12)
- ARHGEF2 (Rho/Rac guanine nucleotide exchange factor 2)
- AXL (AXL receptor tyrosine kinase)
- B4GALT5 (beta-1,4-galactosyltransferase 5)
- BCAR3 (BCAR3 adaptor protein, NSP family member)
- C4BPA (complement component 4 binding protein alpha)
- CAV2 (caveolin 2)
- CD63 (CD63 molecule)
- CDC42EP1 (CDC42 effector protein 1)
- CDC42EP2 (CDC42 effector protein 2)
- CEBPB (CCAAT enhancer binding protein beta)
- CHAC1 (ChaC glutathione specific gamma-glutamylcyclotransferase 1)
- CNTLN (centlein)
- CPA4 (carboxypeptidase A4)
- CSNK1G1 (casein kinase 1 gamma 1)
- CYP51A1 (cytochrome P450 family 51 subfamily A member 1)
- DHCR7 (7-dehydrocholesterol reductase)
- DNPEP (aspartyl aminopeptidase)
- DUSP5 (dual specificity phosphatase 5)
- ELF4 (E74 like ETS transcription factor 4)
- ERRFI1 (ERBB receptor feedback inhibitor 1)
- FAR1 (fatty acyl-CoA reductase 1)
- FDFT1 (farnesyl-diphosphate farnesyltransferase 1)
- FGD6 (FYVE, RhoGEF and PH domain containing 6)
- FOSL1 (FOS like 1, AP-1 transcription factor subunit)
- FOXO3 (forkhead box O3)
- GJB3 (gap junction protein beta 3)
- GRK6 (G protein-coupled receptor kinase 6)
- GRTP1 (growth hormone regulated TBC protein 1)
- GTPBP2 (GTP binding protein 2)
- HMGCS1 (3-hydroxy-3-methylglutaryl-CoA synthase 1)
- HOXB9 (homeobox B9)
- HRH1 (histamine receptor H1)
- IBTK (inhibitor of Bruton tyrosine kinase)
- IDI1 (isopentenyl-diphosphate delta isomerase 1)
- IFNGR1 (interferon gamma receptor 1)
- IFRD1 (interferon related developmental regulator 1)
- IFT43 (intraflagellar transport 43)
- IRF6 (interferon regulatory factor 6)
- JAK1 (Janus kinase 1)
- JARID2 (jumonji and AT-rich interaction domain containing 2)
- JOSD1 (Josephin domain containing 1)
- JUN (Jun proto-oncogene, AP-1 transcription factor subunit)
- JUNB (JunB proto-oncogene, AP-1 transcription factor subunit)
- JUND (JunD proto-oncogene, AP-1 transcription factor subunit)
- KIAA1191 (KIAA1191)
- KIF1B (kinesin family member 1B)
- KLF4 (KLF transcription factor 4)
- KLHL23 (kelch like family member 23)
- LAMB3 (laminin subunit beta 3)
- LAMC2 (laminin subunit gamma 2)
- LDLR (low density lipoprotein receptor)
- LMOD1 (leiomodin 1)
- LONP2 (lon peptidase 2, peroxisomal)
- LPIN1 (lipin 1)
- LRP8 (LDL receptor related protein 8)
- LSS (lanosterol synthase)
- MAFF (MAF bZIP transcription factor F)
- MAP3K2 (mitogen-activated protein kinase kinase kinase 2)
- MFAP3 (microfibril associated protein 3)
- MICAL2 (microtubule associated monooxygenase, calponin and LIM domain containing 2)
- MROH6 (maestro heat like repeat family member 6)
- MVD (mevalonate diphosphate decarboxylase)
- MVK (mevalonate kinase)
- MYL3 (myosin light chain 3)
- NAGS (N-acetylglutamate synthase)
- NAV3 (neuron navigator 3)
- NCKAP5L (NCK associated protein 5 like)
- NFE2L1 (NFE2 like bZIP transcription factor 1)
- NFIL3 (nuclear factor, interleukin 3 regulated)
- NRP1 (neuropilin 1)
- ODC1 (ornithine decarboxylase 1)
- PAH (phenylalanine hydroxylase)
- PCSK9 (proprotein convertase subtilisin/kexin type 9)
- PCYT1A (phosphate cytidylyltransferase 1A, choline)
- PEX2 (peroxisomal biogenesis factor 2)
- PFKFB1 (6-phosphofructo-2-kinase/fructose-2,6-biphosphatase 1)
- PHLDA1 (pleckstrin homology like domain family A member 1)
- PI4K2A (phosphatidylinositol 4-kinase type 2 alpha)
- PIP5K1A (phosphatidylinositol-4-phosphate 5-kinase type 1 alpha)
- PIP5K1C (phosphatidylinositol-4-phosphate 5-kinase type 1 gamma)
- PKN3 (protein kinase N3)
- PLAU (plasminogen activator, urokinase)
- PLEKHA6 (pleckstrin homology domain containing A6)
- PRKCQ (protein kinase C theta)
- PRNP (prion protein (Kanno blood group))
- PRRX2 (paired related homeobox 2)
- PTTG1IP (PTTG1 interacting protein)
- PXN (paxillin)
- PYGM (glycogen phosphorylase, muscle associated)
- RAP1B (RAP1B, member of RAS oncogene family)
- RBCK1 (RANBP2-type and C3HC4-type zinc finger containing 1)
- RHOB (ras homolog family member B)
- RHOF (ras homolog family member F, filopodia associated)
- RIOK3 (RIO kinase 3)
- RNF223 (ring finger protein 223)
- SCD (stearoyl-CoA desaturase)
- SEC14L1 (SEC14 like lipid binding 1)
- SEMA7A (semaphorin 7A (JohnMiltonHagen blood group))
- SERPINE1 (serpin family E member 1)
- SESN2 (sestrin 2)
- SIAH2 (siah E3 ubiquitin protein ligase 2)
- SLC20A1 (solute carrier family 20 member 1)
- SLC38A1 (solute carrier family 38 member 1)
- SLC38A2 (solute carrier family 38 member 2)
- SLC5A6 (solute carrier family 5 member 6)
- SLC6A9 (solute carrier family 6 member 9)
- SLC71A2 (solute carrier family 71 member 2)
- SLC7A1 (solute carrier family 7 member 1)
- SLC7A11 (solute carrier family 7 member 11)
- SLF2 (SMC5/6 complex localization factor 2)
- SLFN5 (schlafen family member 5)
- SMAD3 (SMAD family member 3)
- SMOX (spermine oxidase)
- SPIN4 (spindlin family member 4)
- SREBF1 (sterol regulatory element binding transcription factor 1)
- STC2 (stanniocalcin 2)
- SYTL3 (synaptotagmin like 3)
- TAF4B (TATA-box binding protein associated factor 4b)
- TINAGL1 (tubulointerstitial nephritis antigen like 1)
- TMEM135 (transmembrane protein 135)
- TMEM185B (transmembrane protein 185B)
- TNFAIP1 (TNF alpha induced protein 1)
- TNFRSF6B (TNF receptor superfamily member 6b)
- TRIB3 (tribbles pseudokinase 3)
- TRIM16 (tripartite motif containing 16)
- TRIM2 (tripartite motif containing 2)
- TSPAN5 (tetraspanin 5)
- TUFT1 (tuftelin 1)
- TULP3 (TUB like protein 3)
- UPP1 (uridine phosphorylase 1)
- VAMP8 (vesicle associated membrane protein 8)
- WSB2 (WD repeat and SOCS box containing 2)
- ZFP36L1 (ZFP36 like 1 zinc finger CCCH-type)
- ZNF564 (zinc finger protein 564)
- ZNF791 (zinc finger protein 791)
- ZNF814 (zinc finger protein 814)
- ZYX (zyxin)

Down-regulated or lower (145):
TMEM63A, BET1L, PLXNB1, TP73, PRAME, ABHD3, HMCN1, WDFY2, TLE5, SNAP23, FANCC, TNFRSF10B, GLCCI1, GNPAT, TMEM128, SDR16C5, EXTL2, IER5, TRIM4, SERPINC1, C7, VRK2, MT1E, GLG1, ABHD5,
TMEM179B, DHRS3, SARAF, ADGRL1, SLC10A4, ACTR3B, TMEM63C, SPRY4, KDF1, MCOLN1, DPY19L4, ABHD17B, ST3GAL6, DESI2, PNKD, CHST7, ETV6, PCLAF, LMF1, VWA1, CCDC110, FUNDC2, TYRO3, HS6ST1, MT1F,
IL17RB, SLC38A10, LRFN3, LDAH, DUSP6, REEP3, EXD2, MTCH1, NDFIP2, MFN2, CEMIP, SPRED1, HOXB7, MSX1, TMBIM6, ABHD17A, CDC25A, FADS3, TRIM13, SQLE, ARL15, CD82, ENTPD4, PAQR7, CD81,
SLC39A11, CLCN2, PLIN2, ENDOG, IFT80, NUS1, TECR, AP1AR, RDH10, GRAMD1A, RUNDC1, MT2A, SASH1, GINM1, UBE2J2, TCTN3, HMGCR, MCL1, PEMT, ORMDL1, TOR4A, FLOT2, SPRED2, ZNF503, RABAC1,
FAM241B, DHRS1, CDC42SE2, TOR3A, TRIM32, PKMYT1, SKP2, MINDY2, FUNDC1, TMX2, FN1, MNX1, ZDHHC18, PSRC1, BCL2L12, FLOT1, DUSP7, RNF141, MARCHF6, MFN1, RGS19, GPRIN1, SOX4, SCARA3, HLA-E,
PKP2, SEMA6B, PTDSS1, GOLGA7, CHPF, ATP6V1F, RHBDD2, TBC1D30, PIMREG, MTFR2, TMEM222, SAYSD1, ARL6IP1, ARSK, CYP1A1, SLC2A4RG, ATL2, ZNF714, ZG16B, LRFN1
